Screen: Increased/decreased drug resistance in KMS-28BM, selinexor 125.0 nM
Species: Homo sapiens
Database: BioGRID ORCS
Description: Hit genes with a positive lfc show increased resistance to selinexor|Hit genes with a negative lfc show increased sensitivity to selinexor
Cells: KMS-28BM (Lymphoma or Leukaemia Cell Line)
Setup: Drug Exposure, 28 Days, selinexor 125.0 nM
Phenotype: response to chemicals
Library: Brunello (human) (CRISPRn, knockout, Cas9)
Format: Pool, positive and negative selection
Genes scored: 19115
Analysis: CRISPRBetaBinomial
Hit criterion: Score.2 (p-Value) < 0.01
Study: Kwanten B (2023), PMID 36731340

Hits (380):
SMAD4, NCOR1, TNPO1, NFKBIA, MECR, TKT, DDA1, SYNCRIP, ACVR1, PPP6R3, CCNL1, PGAM1, TSLIG2, BMPR1A, CYLD, GTPBP8, PPME1, G3BP1, ANKRD11, KMT2B, PDCD10, SPARCL1, XPNPEP3, STUB1, ATP1A1,
KMT2C, FBXW7, CHMP1B, GSK3B, ZNF148, HERC1, GZF1, TENT4B, RCE1, GFUS, PTMA, CDCA7L, TOB2, GPR171, PGP, PRRC2B, HAGH, ATP2B1, FAAP20, NPPB, WWC2, HDAC7, MAP3K21, TSSK1B, TAGLN3,
USP17L26, PTPRJ, MAPK4, COIL, FXYD2, POP7, MARK3, SMIM21, NPC1L1, NUP210L, KRTAP21-1, CCDC43, MYO1F, EIF2AK1, TMOD1, ENAM, CFAP99, UBE2Q1, C19orf18, LCE1B, OR7A5, TP53I13, ZNF432, GNPAT, CELA2A,
SLC2A14, SYCN, HLA-DPA1, BEX3, ZBTB37, RAPGEF6, NCR3LG1, PRDM5, CNNM1, SLC71A1, GPC4, FAM114A1, TEFM, CD53, SLC25A38, ALAS2, MSLN, PAOX, NAGLU, ZNF140, RAB33A, OR7G3, HLA-E, DACH2, SPOPL,
SLC25A18, LCN15, ENTREP3, GRIFIN, TUBA4A, GALNT18, IL1RAPL1, PLEKHG4, ZNF197, SEPTIN12, MYO1B, MTRES1, PPP1R3A, CNST, PRMT9, CYP2D6, STMP1, PRPSAP2, IGFBP5, KRTAP3-2, CPVL, GLRA4, ZC3H12A, ASCL2, P2RX5,
PDHA1, CASP9, TOR3A, PEX10, GNRH2, ZBED4, COX5A, CSAG1, OR2AG2, HTN1, UCP3, KLHDC1, ZFP42, MEAK7, DENND1A, CPS1, INAFM2, OR6C75, GOSR1, TRPC5, PTTG1, RD3, SCFD2, ALDH8A1, H3C3,
CD93, LRRC14B, FOXL3-OT1, CATSPERH, CSNK2A3, PPP5C, SPEF1, OR4C11, TBC1D14, TTYH1, CROT, Non-Targeting, CYP2A7, GJB4, GYPC, RALBP1, ESM1, SREBF1, HOXC4, TMCO4, RAPH1, PIK3R3, CCDC142, TMEM115, PTPN2,
SLC2A9, SFR1, TKTL1, TRIM32, TPD52L1, OXCT2, CCL18, KCNJ11, C5orf22, CERS1, ZNF415, F2, DECR2, GSTM2, NPRL3, MYL11, RANBP3L, MACF1, OLFM4, MCU, C10orf120, SCRN3, SLC32A1, RANBP10, LGALS9C,
ZNF670, HNF1B, GPR83, PTPRZ1, CCZ1, SMPD4, SLC6A12, GRK3, MEX3C, EMP1, PKD2L1, ZSWIM2, TRIP4, KRTAP5-8, DCANP1, SARNP, DYNC1LI1, PDE4A, SLC2A4, CHD9, OR8H3, IL4, IFT88, ZNF561, CRISP2,
BEGAIN, BCL2L14, PSEN1, CRADD, KIAA1755, TCTA, MYT1L, STAMBPL1, DPEP1, NDUFA9, AIFM3, VIP, ING2, PRADC1, LACTB, IRAK2, RGN, BCL2L2, FBLIM1, ORM2, UQCC5, MYO5C, PON3, CD70, ZSCAN31,
SUSD4, OR2F2, TENM4, TMEM254, ESYT2, PDZK1, CD7, CALHM2, GARIN3, FAM47C, ZSWIM6, LRRC45, TSGA13, SEZ6L2, KCNJ5-AS1, ZBTB18, MED12L, LRRC8A, URI1, SNX11, TSN, BICRA, CPNE4, ACSBG1, ASB9,
OCA2, EIF1B, PLAUR, EEF1D, ZNF619, CD302, BFSP2, CIMAP1C, SPTB, TNFAIP8L2-SCNM1, PDS5A, RB1, STXBP2, WFDC8, CEL, SELENOP, SPMIP8, API5, GOLGA6L2, DYRK2, MROH8, CDK2AP1, TMEM94, MBLAC1, AKR1B1,
MTFMT, RETREG1, ATG9A, CEBPE, CDH19, KIF18A, FBXO38, MAGEB4, EMP3, TGIF2, SPATA21, YIF1A, BMP10, TFCP2, TNFRSF10D, ABCF3, GOSR2, NFAT5, FZD5, TMEM243, MEMO1, PABPC1L2B, FYB2, NXT1, UBE2F,
HBS1L, ATP6V0E1, OR51Q1, SERPINH1, PSMF1, MAPK7, FAIM2, POLDIP3, CAMK1G, LUZP1, MAF1, ZEB1, XPO5, ZNF384, UBL7, PATL1, DIS3L2, UBE2A, ADGRF1, RPL28, CCNE1, ZNF593, SLC4A2, AK6, B3GAT3,
RPS6KB1, CNOT6L, CNBP, KAT2A, SCLY, PLBD1, BAMBI, ZC3HC1, XPO4, MMP1, XPO6, EXT1, GMNN, GATAD2A, SCNM1, MAPK14, UBE4B, GADD45B, RAD54L2, HSP90AB1, SUPT20H, HNRNPF, TRIR, ASB7, ZRSR2,
PRMT7, DDX19B, PCGF1, ASB8, UBP1
